# CPC004 VCAP 24H-spiperone-10.0

Organism: Homo sapiens
Source: Enrichr library LINCS L1000 Chem Pert
Set type: genes differentially expressed after treatment with a drug or compound
Resource: https://clue.io/

Up-regulated or higher (22):
- CLTA (clathrin light chain A)
- PTPN22 (protein tyrosine phosphatase non-receptor type 22)
- CEP72 (centrosomal protein 72)
- H2BC8 (H2B clustered histone 8)
- ADCY9 (adenylate cyclase 9)
- IL22RA1 (interleukin 22 receptor subunit alpha 1)
- CLPX (caseinolytic mitochondrial matrix peptidase chaperone subunit X)
- ABCF2 (ATP binding cassette subfamily F member 2)
- CDK2 (cyclin dependent kinase 2)
- DNAJC9 (DnaJ heat shock protein family (Hsp40) member C9)
- ADCYAP1 (adenylate cyclase activating polypeptide 1)
- B9D2 (B9 domain containing 2)
- HAX1 (HCLS1 associated protein X-1)
- HBB (hemoglobin subunit beta)
- HNRNPA3 (heterogeneous nuclear ribonucleoprotein A3)
- CIZ1 (CDKN1A interacting zinc finger protein 1)
- CDHR1 (cadherin related family member 1)
- ADH5 (alcohol dehydrogenase 5 (class III), chi polypeptide)
- RBM15B (RNA binding motif protein 15B)
- AKAP13 (A-kinase anchoring protein 13)
- IL6ST (interleukin 6 cytokine family signal transducer)
- UBE2J1 (ubiquitin conjugating enzyme E2 J1)

Down-regulated or lower (6):
- ATP2A3 (ATPase sarcoplasmic/endoplasmic reticulum Ca2+ transporting 3)
- C6orf62 (chromosome 6 open reading frame 62)
- GNG11 (G protein subunit gamma 11)
- HNRNPH2 (heterogeneous nuclear ribonucleoprotein H2)
- P4HA2 (prolyl 4-hydroxylase subunit alpha 2)
- RMC1 (regulator of MON1-CCZ1)
